Organism: Homo sapiens
Source: CM4AI KOLF21J CRISPRi Gene Perturbation Atlas, Harmonizome

Up-regulated genes (231):
AADACL3, ABCD2, ACOT6, ADAT3, ADGRA3, ADRB3, ALDH8A1, ALLC, AMBP, AMPD1, ANGPTL6, ANKRD22, ARFGEF1, ARHGDIB, ASB9, ATP5MF, ATP6V0D2, AVPR1B, B4GALNT3, C17orf113, C8orf90, C9orf57, CALHM3, CAMLG, CAPN14,
CAPN3, CATSPERT, CCDC166, CD19, CD79A, CHST11, CIBAR2, CLASP1, CLEC20A, CMTM5, COX4I1, COX7B2, CPA2, CSTA, CTBP2, CXCL2, DAO, DBNDD2, DDTL, DGKA, DMRTC1B, DNAAF6, DNAJC2, DOK5, DPEP2,
DRD2, DRD5, DSC1, DZIP3, EEF1A1, EEF1G, EGR4, EIF3A, EML4, ENTREP1, ERAP2, ERAS, ERICH6B, ESYT2, FAM90A26, FCF1, FCGR2A, FGF4, FMNL1, FNDC1, GABARAP, GABRA1, GABRA4, GALNT14, GK3,
GLB1L3, GLOD5, GLYAT, GNAT1, GNG14, GOLGA6B, GPR26, GPR82, GPRASP3, GRAP, H1-8, H2AC19, H2BW1, HDC, HRG, HSF4, HSFX4, HSPA1L, HTRA2, IL10RA, IL12A, IL18, IMPG1, ISLR2, JAGN1,
KAZALD1, KCNK15, LCT, LDHC, LHFPL7, LPA, LPO, LRRC63, LRRC71, LRRTM4, LTA, LURAP1L, LYLDT1, LYZ, MAFB, MCEE, MFAP4, MIA, MMEL1, MSX2, MT1E, MUC21, NACA, NLRP3, NPDC1,
NPPA, NR1H4, NSUN3, NT5C1B, OCIAD2, ONECUT3, OOSP4B, OR4D9, OR52P1, OR56B2, OR5H14, OSR2, OXER1, P4HA2, PARD3B, PARVG, PCDHA3, PCDHGB2, PDCD7, PELI1, PFKL, PGR, PLEKHB1, PNLIPRP1, POU3F3,
PPA1, PREX2, PROC, PRSS21, PRSS36, PRSS37, PSG9, PSKH2, PTGES2, PTPN18, QRFP, RAET1E, RALGDS, RBM4, RBM5, REEP4, RGPD3, RGS17, RGS8, RHEX, RNF227, RNF43, RORC, RPL13, RPL27,
RPL39, RPS7, RS1, SASH3, SBF2, SDR42E2, SDSL, SELENOS, SERPINC1, SFTPB, SH3TC2, SLC17A3, SLC26A1, SLC26A9, SLC39A5, SLC41A3, SLC51B, SLC7A4, SMYD1, SOCS1, SP5, SPAM1, SPATA4, SPINK1, STRA8,
SYNGR4, TAS1R3, TBC1D3B, TBX22, TBX5, TDO2, TDRD10, TGM1, TMEM132A, TMPRSS13, TNIP2, TPBGL, TPM2, TRIM29, TRMT10C, TSSK4, UBQLNL, ULBP1, VCX3A, WASHC1, WDPCP, WFDC9, WNT16, WNT8B, XKR3,
XRRA1, ZG16, ZNF66, ZNF705D, ZNF776, ZXDA

Silenced gene: NDUFAF4
